LJP009 HA1E 24H-BI-2536-10
Homo sapiens, Enrichr library LINCS L1000 Chem Pert

Set type: genes differentially expressed after treatment with a drug or compound
Resource: https://clue.io/

Up-regulated or higher (59):
LYZ, BMP7, PDE8B, NFIL3, SEL1L3, CFB, MAFB, DDIT4, KCNJ16, GSTA1, DHCR24, PAN2, HOXA5, C1R, HMGCS1, TM7SF2, EGFL6, PBX1, DPP4, KCTD12, TKTL1, FOXO3, CXADR, GATM, NRCAM,
SFN, CSTA, P4HTM, BHLHE41, MECOM, SFRP4, ADIPOQ, PPL, RFX5, LGALS3, PLS1, CREBL2, PDGFRL, PCSK5, LY96, SQLE, CD36, BEX1, DHRS2, COQ8A, SQSTM1, LYN, VAT1, PI3, GPNMB,
RBM47, C2CD5, PLXNC1, TMT1A, CSGALNACT1, ITGA7, STC1, PAX8, AOX1

Down-regulated or lower (75):
ACTA2, ALDH1A3, BIRC5, BNIP3, CA1, CA12, CA2, CALD1, CCN2, CCNA2, CD59, CDC20, CDC42EP3, CNN1, COL11A1, COL1A1, COL1A2, COL3A1, COL4A2, COL5A1, CSRP1, DCN, DNAJB1, EPHA3, FGFR2,
FOSL1, HAPLN1, HBD, HOXA10, HSPA8, IFITM1, IGFBP3, INHBA, ITGA5, LAMC2, LGALS1, LTF, LUM, MAGEA3, MAGEA6, MBP, MICAL2, MMP10, MYC, MYL9, NRN1, OLFML3, OXTR, PALLD, PHB1,
PLAT, PLK1, PROM1, PRSS23, PTPRF, RHOA, SCRG1, SDC2, SERPINE1, SLC25A37, SLC2A1, SLC4A1, SMAD7, SOSTDC1, STK26, TF, TGFB1I1, TGFBI, THBS1, TIMP3, TNS1, TPM1, TRAF5, TUBB6, UBE2C
